SYK DRUGINHIBITION HUMAN GSE43510 SAMPLE 2072
Homo sapiens, KEA3, kinase perturbations GEO library

Content: genes that change after a single kinase is perturbed (GEO study)

Genes (279):
ACACA, AEN, AK2, AKAP19, AMPD2, ARHGEF3, ARRDC4, ATAD3A, ATAD3B, BCAR3, BEND3, BRIX1, BYSL, C11orf24, C8orf33, CAMP, CBFA2T3, CCDC86, CD180, CD1A, CD1C, CD22, CD247, CD320, CD48,
CD72, CHCHD4, CHI3L2, CKAP4, CLUH, CMPK2, COA7, COL23A1, CR2, CSK, CSRNP3, CTSC, CTU2, DCN, DCTPP1, DCUN1D5, DDIT4, DDN, DDX10, DDX18, DDX21, DHCR24, DHCR7, DHX37, DKC1,
DNAJC2, DOK3, DPH2, DTX3L, DUSP2, DUSP5, DUSP7, EIF2B3, ELOVL6, ENDOU, ESF1, ETF1, ETS2, F12, FCGR2B, FCRLB, FKBP4, FNDC1, GALNT3, GCNT2, GEMIN5, GM2A, GPATCH4, GPD1L, GPR82,
GRPEL1, GTPBP4, HECW2, HES1, HK2, HMGCS1, HSPA5, HTR3A, HVCN1, ICAM2, IER2, IFI30, IFRD2, IL21R, IMPDH1, INKA1, IQSEC1, ISG20L2, ITGAL, ITGB2, ITGB7, KBTBD11, KCNK12, KCNN3, KIAA0930,
KLF10, KMO, KREMEN2, LAT2, LCK, LIMA1, LINC00487, LINC02909, LPCAT1, LRP8, LRRC32, LSS, LTV1, LYAR, LYL1, LYSMD2, MACC1, MAK16, MANF, MCOLN2, MIMS1, MIR17, MIX23, MPEG1, MPV17L2,
MRPS23, MRTO4, MS4A1, MSMO1, MYBBP1A, MYC, NAPSB, NDUFAF4, NEK6, NEXN, NIFK, NIP7, NLN, NLRP11, NLRP4, NOL10, NOLC1, NOP16, NOP2, NSDHL, NUFIP1, PA2G4, PAG1, PAK1IP1, PALD1,
PARP9, PDCD11, PDCD2L, PDE9A, PDSS1, PDZRN4, PEA15, PHB1, PITX1, PLD6, PLEK, PLEKHF2, PMEPA1, PNO1, PNP, PNPT1, PODXL, POLR1A, POLR1B, POLR1C, POLR3G, POU2F2, PPARGC1B, PPIF, PPRC1,
PRKCD, PSMA5, PTGS1, PTRH2, PUM3, PUS1, PUS7, RAB33A, RABEPK, RAC2, RCL1, RFESD, RGS16, RHEX, RIOK1, RIOX2, RPF2, RPL37A, RPP40, RRP15, RRP1B, RRP9, RRS1, SARM1, SCARB1,
SCD, SCFD2, SCO2, SDF2L1, SERPINA9, SIAH2, SLC15A3, SLC16A1, SLC16A6, SLC25A19, SLC25A32, SLC25A43, SLC2A6, SLC39A11, SLC39A8, SLC3A2, SLC5A6, SLC7A5, SLC7A7, SLCO4A1, SNHG15, SNX22, SPIB, SPON2, SPP1,
SQLE, SRFBP1, SRPRB, ST6GALNAC4, ST8SIA5, STOM, SUPV3L1, SURF6, SYNGR2, TBC1D30, TFEB, THY1, TIMM44, TIMM8A, TLR10, TMEM130, TMEM200A, TMEM255A, TNFSF9, TNS3, TOR4A, TRAF4, TRMT1, TRMT6, TSEN54,
TSR1, TTLL12, TWNK, UBE2E2, UBXN8, URB2, USP36, UTP14A, UTP15, UTP20, UTP25, UTP4, VASP, VAV1, WDR3, WDR36, WDR43, WDR46, WDR74, YRDC, ZBTB2, ZNF232, ZNF296, ZNF331, ZNF485,
ZNF57, ZNF593, ZNRF3, ZPBP2
